Organism: Homo sapiens
Source: Enrichr library LINCS L1000 Chem Pert
Set type: genes differentially expressed after treatment with a drug or compound
Resource: https://clue.io/

Up-regulated or higher (152):
ABHD4, ACKR3, AKAP17A, AKR1B10, AKR1C1, AKR1C2, ALDH2, ANKRD12, ANKRD36B, ARIH1, ATF3, ATF4, ATP9A, AVIL, BCL2A1, BHLHE41, BTG1, CBLB, CCDC93, CCL20, CD55, CEMIP, CHI3L1, CLDN3, CLEC7A,
CTH, CXCL2, CXCL3, CXCL5, CXCL8, CYP1B1, DBT, DDIT3, DDX3Y, DNAJB2, DNAJB9, EFNA1, EIF3A, FNBP4, FOXO1, FTH1, GABARAPL1, GATAD1, GCC2, GCLC, GLRX, GOLGA8A, GOLGA8B, GPATCH8, HBP1,
HES1, HIVEP2, HMOX1, HSPA1A, HSPA6, ICAM1, IDS, IFRD1, ISG20, JMJD6, KCMF1, KDM3A, KDM5A, KDM5D, KIF1A, KLHL21, KLHL24, LCN2, LEFTY1, LOC100499177, LOC399491, LRRFIP1, MAFF, MAFG, MAN2A2,
MAP3K8, MED13, MME, MMP1, MMP12, MUC4, MUC5B, MXI1, N4BP2L1, N4BP2L2, NAMPT, NBPF10, NEAT1, NFKBIA, NOTCH2NLA, NPC1, NPIPA1, NPIPB3, NR4A2, NT5C2, NUPR1, OFD1, OGA, OSER1, PAEP,
PARP6, PCDH9, PDE4C, PHF20, PKD1P1, PLIN2, PMAIP1, PPP1R15A, RB1CC1, RELB, RIOK3, RNMT, RSRP1, RUBCNL, SAT1, SDCBP, SEC31A, SIK3, SLC12A2, SLC7A11, SMAP1, SMIM7, SNHG32, SOD2, SQSTM1,
SRRM2, SRSF11, STX1A, SWAP70, SYBU, TAF1D, TMC5, TNFAIP2, TRA2A, TRIM33, TRIM36, TRPS1, TSC22D3, TSPAN8, TUT7, TXNRD1, UGDH, USP7, VNN1, WDR19, WIPI1, WSB1, YPEL5, ZKSCAN1, ZNF160,
ZNF451, ZNF91

Down-regulated or lower (109):
- TYMS (thymidylate synthetase)
- CCNB1 (cyclin B1)
- SPARC (secreted protein acidic and cysteine rich)
- EFEMP1 (EGF-like fibulin extracellular matrix protein 1)
- CCNA2 (cyclin A2)
- PLK1 (polo like kinase 1)
- TGFBR2 (transforming growth factor beta receptor 2)
- CD69 (CD69 molecule)
- MGST2 (microsomal glutathione S-transferase 2)
- CDCA8 (cell division cycle associated 8)
- B3GNT1
- UBE2S (ubiquitin conjugating enzyme E2 S)
- PCLAF (PCNA clamp associated factor)
- FKBP1A (FKBP prolyl isomerase 1A)
- CCL19 (C-C motif chemokine ligand 19)
- TIMM8B (translocase of inner mitochondrial membrane 8 homolog B)
- ADRB2 (adrenoceptor beta 2)
- SPINT2 (serine peptidase inhibitor, Kunitz type 2)
- TPM1 (tropomyosin 1)
- MCM3 (minichromosome maintenance complex component 3)
- NME4 (NME/NM23 nucleoside diphosphate kinase 4)
- CTNNAL1 (catenin alpha like 1)
- DLC1 (DLC1 Rho GTPase activating protein)
- NNMT (nicotinamide N-methyltransferase)
- TSPYL5 (TSPY like 5)
- DLGAP5 (DLG associated protein 5)
- EBP (EBP cholestenol delta-isomerase)
- FEN1 (flap structure-specific endonuclease 1)
- ICMT (isoprenylcysteine carboxyl methyltransferase)
- IGFBP4 (insulin like growth factor binding protein 4)
- DNAJC9 (DnaJ heat shock protein family (Hsp40) member C9)
- THBS1 (thrombospondin 1)
- HMMR (hyaluronan mediated motility receptor)
- CNN3 (calponin 3)
- RRM2 (ribonucleotide reductase regulatory subunit M2)
- CENPA (centromere protein A)
- QDPR (quinoid dihydropteridine reductase)
- MRPL12 (mitochondrial ribosomal protein L12)
- GBP1 (guanylate binding protein 1)
- CENPF (centromere protein F)
- PTGDS (prostaglandin D2 synthase)
- RPA3 (replication protein A3)
- ENDOD1 (endonuclease domain containing 1)
- PPA2 (inorganic pyrophosphatase 2)
- TUBB (tubulin beta class I)
- ADI1 (acireductone dioxygenase 1)
- TOP2A (DNA topoisomerase II alpha)
- TPX2 (TPX2 microtubule nucleation factor)
- CAV2 (caveolin 2)
- PCNA (proliferating cell nuclear antigen)
- TMX1 (thioredoxin related transmembrane protein 1)
- RAC2 (Rac family small GTPase 2)
- CDC25A (cell division cycle 25A)
- NXN (nucleoredoxin)
- PBK (PDZ binding kinase)
- MYCBP (MYC binding protein)
- TSPAN13 (tetraspanin 13)
- NR2F2 (nuclear receptor subfamily 2 group F member 2)
- GINS2 (GINS complex subunit 2)
- CXCL9 (C-X-C motif chemokine ligand 9)
- ZWINT (ZW10 interacting kinetochore protein)
- PTTG1 (PTTG1 regulator of sister chromatid separation, securin)
- NDUFB2 (NADH:ubiquinone oxidoreductase subunit B2)
- ADIRF (adipogenesis regulatory factor)
- KRT7 (keratin 7)
- ENPP2 (ectonucleotide pyrophosphatase/phosphodiesterase 2)
- CA2 (carbonic anhydrase 2)
- CDKN3 (cyclin dependent kinase inhibitor 3)
- ACTN1 (actinin alpha 1)
- SFRP1 (secreted frizzled related protein 1)
- BIRC5 (baculoviral IAP repeat containing 5)
- PRSS23 (serine protease 23)
- COL4A1 (collagen type IV alpha 1 chain)
- CDK1 (cyclin dependent kinase 1)
- KLK5 (kallikrein related peptidase 5)
- NREP (neuronal regeneration related protein)
- ECI2 (enoyl-CoA delta isomerase 2)
- LAMP5 (lysosome associated membrane protein 5)
- TACSTD2 (tumor associated calcium signal transducer 2)
- CCND1 (cyclin D1)
- MELK (maternal embryonic leucine zipper kinase)
- STMN1 (stathmin 1)
- SUB1 (SUB1 regulator of transcription)
- NETO2 (neuropilin and tolloid like 2)
- CDCA3 (cell division cycle associated 3)
- NDUFB6 (NADH:ubiquinone oxidoreductase subunit B6)
- FGFR3 (fibroblast growth factor receptor 3)
- CDC20 (cell division cycle 20)
- CENPU (centromere protein U)
- TRMT5 (tRNA methyltransferase 5)
- CCNB2 (cyclin B2)
- KIF20A (kinesin family member 20A)
- MCM6 (minichromosome maintenance complex component 6)
- LMO2 (LIM domain only 2)
- LIMA1 (LIM domain and actin binding 1)
- RNASEH2A (ribonuclease H2 subunit A)
- S100A8 (S100 calcium binding protein A8)
- TNC (tenascin C)
- TRIM14 (tripartite motif containing 14)
- ADGRF5 (adhesion G protein-coupled receptor F5)
- RIN2 (Ras and Rab interactor 2)
- ACSL1 (acyl-CoA synthetase long chain family member 1)
- SNRNP25 (small nuclear ribonucleoprotein U11/U12 subunit 25)
- TMPO (thymopoietin)
- NUSAP1 (nucleolar and spindle associated protein 1)
- CAMK2N1 (calcium/calmodulin dependent protein kinase II inhibitor 1)
- FOXM1 (forkhead box M1)
- GINS1 (GINS complex subunit 1)
- AKAP7 (A-kinase anchoring protein 7)

Set: LJP006 HME1 24H-JW-7-24-1-10
